Organism: Homo sapiens
Source: Harmonizome dataset NIBR DRUG-seq U2OS MoA Box Gene Expression Profiles
Set type: drug perturbation
Association: gene-drug perturbation associations by differential expression of gene following drug perturbation
Measurement: gene expression by RNA-seq

Increased expression (1):
TMEM258

Set: BD-97-PP33_0.01uM
Dose=0.01uM, Sonlicromanol (Novartis, 72710875)
Link: https://pubchem.ncbi.nlm.nih.gov/compound/72710875
